CRCGN015_MCF10A.TP53.M_24H:N15
Homo sapiens, Harmonizome dataset Carcinogenome Chemical Perturbation Carcinogenicity Signatures

cobalt sulfate heptahydrate 11.14 um perturbation at 24 h in MCF10A.TP53.M (Carcinogenome)

Set type: small molecule perturbation
Association: gene-small molecule perturbation associations by differential expression of gene following small molecule perturbation
Measurement: gene expression by L1000 assay

Increased expression (29):
- TLR4 (toll like receptor 4)
- SGCB (sarcoglycan beta)
- NFATC3 (nuclear factor of activated T cells 3)
- GSTZ1 (glutathione S-transferase zeta 1)
- NFIL3 (nuclear factor, interleukin 3 regulated)
- FPR2 (formyl peptide receptor 2)
- LILRA6 (leukocyte immunoglobulin like receptor A6)
- COMP (cartilage oligomeric matrix protein)
- GASK1B (golgi associated kinase 1B)
- LSR (lipolysis stimulated lipoprotein receptor)
- HSD17B11 (hydroxysteroid 17-beta dehydrogenase 11)
- UBE2D1 (ubiquitin conjugating enzyme E2 D1)
- AOAH (acyloxyacyl hydrolase)
- MNDA (myeloid cell nuclear differentiation antigen)
- EIF5A2 (eukaryotic translation initiation factor 5A2)
- CD1D (CD1d molecule)
- TLR1 (toll like receptor 1)
- TGFB2 (transforming growth factor beta 2)
- NOSIP (nitric oxide synthase interacting protein)
- FCGR3B (Fc gamma receptor IIIb)
- ESRP2 (epithelial splicing regulatory protein 2)
- RBL1 (RB transcriptional corepressor like 1)
- TLR8 (toll like receptor 8)
- TTC27 (tetratricopeptide repeat domain 27)
- CTSS (cathepsin S)
- ARL14 (ARF like GTPase 14)
- TLCD3A (TLC domain containing 3A)
- CLEC4A (C-type lectin domain family 4 member A)
- DMAC2L (distal membrane arm assembly component 2 like)

Decreased expression (18):
- SLC25A46 (solute carrier family 25 member 46)
- HMG20B (high mobility group 20B)
- GNAS (GNAS complex locus)
- LYPLA1 (lysophospholipase 1)
- HSPA1A (heat shock protein family A (Hsp70) member 1A)
- SGK1 (serum/glucocorticoid regulated kinase 1)
- KCNK1 (potassium two pore domain channel subfamily K member 1)
- RPA3 (replication protein A3)
- ATP5F1E (ATP synthase F1 subunit epsilon)
- RFC2 (replication factor C subunit 2)
- GOLGA7 (golgin A7)
- PABPC1 (poly(A) binding protein cytoplasmic 1)
- LYPLA1-TCEA1 (LYPLA1-TCEA1 readthrough)
- HINT1 (histidine triad nucleotide binding protein 1)
- PJA1 (praja ring finger ubiquitin ligase 1)
- SH3GLB2 (SH3 domain containing GRB2 like, endophilin B2)
- TUBA1C (tubulin alpha 1c)
- UQCRQ (ubiquinol-cytochrome c reductase complex III subunit VII)
